# CRCGN016_MCF10A.WT.HP_24H:I12

Organism: Homo sapiens
Source: Harmonizome dataset Carcinogenome Chemical Perturbation Carcinogenicity Signatures
Set type: small molecule perturbation
Association: gene-small molecule perturbation associations by differential expression of gene following small molecule perturbation
Measurement: gene expression by L1000 assay

p-chloroaniline 11.14 um perturbation at 24 h in MCF10A.WT.HP (Carcinogenome)

Increased expression (45):
PRKCQ EPHB2 TIMP2 SYNE2 RSF1 CLNS1A PLEKHJ1 CHAD AAMDC PKN1 UVRAG NFIL3 ALG8 TMEM109 PCBP1 MSRA RPS6KC1 UBE2D1 RPAP1 SLC36A1 EMSY HBA1 SLC30A9 THAP12 PEX26
RELB MARCHF1 PDIA5 SERPINH1 SLC9A8 SPAG5 INPP5A CAPN5 AP1S2 NOD2 E2F2 CACNA2D3 POLD3 ACOT8 TRIM21 NAGA MYG1 NARS2 CASP5 ARMCX5

Decreased expression (54):
- ISOC1 (isochorismatase domain containing 1)
- HACD3 (3-hydroxyacyl-CoA dehydratase 3)
- ADI1 (acireductone dioxygenase 1)
- PCNA (proliferating cell nuclear antigen)
- JMJD6 (jumonji domain containing 6, arginine demethylase and lysine hydroxylase)
- PCCB (propionyl-CoA carboxylase subunit beta)
- PIK3C2B (phosphatidylinositol-4-phosphate 3-kinase catalytic subunit type 2 beta)
- GDF15 (growth differentiation factor 15)
- S100A8 (S100 calcium binding protein A8)
- MCM3 (minichromosome maintenance complex component 3)
- LDHD (lactate dehydrogenase D)
- YARS2 (tyrosyl-tRNA synthetase 2)
- DNM1L (dynamin 1L)
- MXRA7 (matrix remodeling associated 7)
- KRT14 (keratin 14)
- MTERF3 (mitochondrial transcription termination factor 3)
- TIMP1 (TIMP metallopeptidase inhibitor 1)
- ANXA10 (annexin A10)
- MAPK13 (mitogen-activated protein kinase 13)
- DNAJA3 (DnaJ heat shock protein family (Hsp40) member A3)
- ZNF394 (zinc finger protein 394)
- CYB5R2 (cytochrome b5 reductase 2)
- BUD31 (BUD31 spliceosome associated protein)
- CDS2 (CDP-diacylglycerol synthase 2)
- NXT1 (nuclear transport factor 2 like export factor 1)
- RFC2 (replication factor C subunit 2)
- ABCA8 (ATP binding cassette subfamily A member 8)
- MCM6 (minichromosome maintenance complex component 6)
- HOXA5 (homeobox A5)
- WRAP73 (WD repeat containing, antisense to TP73)
- MAVS (mitochondrial antiviral signaling protein)
- AMIGO2 (adhesion molecule with Ig like domain 2)
- WDR45B (WD repeat domain 45B)
- MOSPD3 (motile sperm domain containing 3)
- NDP (norrin cystine knot growth factor NDP)
- SEC23B (SEC23 homolog B, COPII component)
- IL19 (interleukin 19)
- TMEM40 (transmembrane protein 40)
- NOP2 (NOP2 nucleolar protein)
- LY6D (lymphocyte antigen 6 family member D)
- PTS (6-pyruvoyltetrahydropterin synthase)
- SELENOT (selenoprotein T)
- MRPL18 (mitochondrial ribosomal protein L18)
- IFRD1 (interferon related developmental regulator 1)
- IDH3B (isocitrate dehydrogenase (NAD(+)) 3 non-catalytic subunit beta)
- AKAP12 (A-kinase anchoring protein 12)
- SNX5 (sorting nexin 5)
- PDCL3 (phosducin like 3)
- CALML5 (calmodulin like 5)
- HAMP (hepcidin antimicrobial peptide)
- FABP5 (fatty acid binding protein 5)
- RASSF2 (Ras association domain family member 2)
- CYBA (cytochrome b-245 alpha chain)
- CENPB (centromere protein B)
